# Siah2 Control Tumor Environment GSE134412 1

Organism: Mus musculus
Source: Enrichr library RNAseq Automatic GEO Signatures Mouse
Set type: genes differentially expressed between conditions of a GEO RNA-seq study

Up-regulated or higher (250):
Slc31a2, Slc9a2, Cndp2, Clec4d, Selenbp2, Soat1, Hsd11b1, Mpeg1, Themis, Aldoa, Trbc2, Mxd1, Slamf7, Slamf8, Gzmb, Slc11a1, Ly6a, Tap2, Zbtb32, Col11a2, Pycard, Steap1, Peli1, Nkg7, Apol9a,
Rsl1d1, Psph, Il2rb, Fyb1, Ikbke, Il1rn, Il1rl1, C2, Dtx2, Dennd6b, Cfap45, Dusp5, Hbegf, Apol9b, Pla1a, Inpp5j, Gpr35, N4bp1, Gtpbp4, Atp1b3, Irf8, Srgn, Nipal1, 1700012B09Rik, Ifi209,
Igsf6, Pilrb1, Rps3a2, Fcgr4, Ereg, Srxn1, Ocstamp, Coq10b, Diaph1, Clip4, Stc1, Lilrb4b, Eml2, Rufy3, Klra4, Serpinb9b, Ptgs2, Gpr141, Gbp2b, Zc3h12a, Creb5, Pira2, Hif1a, Nos2, Prf1,
Parp11, Spn, Ido1, Tlr13, Cd200r4, Il18bp, Aif1l, Atf3, Fos, Fastkd1, Runx3, Klrc1, Rpl34-ps1, Cxcr6, Mmp13, Cd86, Stk26, Nherf1, Tapbpl, Fam107b, Nabp1, Fgl2, Apobec1, Itgb7, Prkx,
Kif2a, Il12rb1, Cln8, Nppb, Rrs1, Rrp9, Gbp8, Ccl2, Ccl4, Psmb9, Thbs1, Klre1, Socs3, Plaur, Mafk, Herc6, Unc13d, Tpd52, Adam8, Has1, Rhov, Zbp1, Apol7e, Tmem26, Acvrl1,
C5ar1, Tgm2, Entpd1, Slco3a1, Galnt3, Trim12c, Eaf1, Stra6l, Pmaip1, Msr1, Glrx, Nampt, Impa2, Ly75, Hk3, Dennd2d, Sh2d2a, Il1b, Bst1, Havcr2, Basp1, Ccl7, Maff, Slc15a3, Hip1r,
Irak2, Slc28a2, Pdcd1, Snx20, Apol10b, Trpm2, Lilrb4a, Tap1, Pvr, Klra3, Slc16a3, Psd4, Clec4e, Gk, Cd244a, Rarres2, Ifitm1, Cd300lf, Casp1, Ifi204, Rgs16, Itgb2, Cxcr3, Ifi205, Nop56,
Rasa4, Psmb8, Plek, Rps3a3, Plin2, Rars1, Tgtp1, Gdnf, Lyn, H2-Q5, Tex14, Nod2, Tmed5, Fasl, Stat1, H2-Q7, Ebi3, Klra2, Gvin1, Ms4a4c, Trem1, Gzma, Pfkfb3, H2-Q6, Fpr2,
Batf2, Tcp11x2, Pecam1, Gngt2, Pstpip1, Cd53, Mlkl, Csrnp1, Il15ra, Thy1, Rgs1, Crem, Plau, Sh3bp2, Sirpb1c, Ptk2b, Snx10, Pdpn, Nlrp3, Ptprc, Gm13889, Angptl4, Tnf, Cebpb, Upp1,
Lgals3, Gm12185, Serpinb9, Acod1, Tmem171, Cd274, Atp8b4, Odc1, Serping1, Gimap1, Gvin2, Eef1e1, Ms4a4d, Gbp3, Ppa1, Plekhf2, Plk3, 2310022A10Rik, Rnd1, Cd1d2, Serpind1, Serpine1, Rhbdf2, Lgi2, Mical1

Down-regulated or lower (250):
2510009E07Rik Abca9 Abhd14b Abhd2 Ace Ackr4 Adcy6 Adgrl1 Adgrl3 Adpgk Afap1l1 Agmo AI464131 Amot Ank Ankrd28 Ankrd35 Ano3 Antxr1 Anxa1 Aox1 Apcdd1 Aplp2 Aqp1 Arhgef19
Aspn Atoh8 Atp6v0a1 Bche Bgn Bkgd Bmp1 Bpnt2 C1qtnf1 C1qtnf3 C1qtnf6 Cachd1 Calcoco1 Cbr2 Cbx6 Cbx7 Cd248 Cd99l2 Cemip2 Cfh Chp2 Clip3 Clu Col11a1 Col15a1
Col1a2 Col28a1 Col4a5 Col4a6 Col5a2 Col6a1 Col6a2 Col7a1 Colec12 Cp Cped1 Csad Ctdspl Ctsf Cx3cr1 Dact3 Dennd2a Dhrs3 Dlx1 Dpt Dpyd Dstyk Ednra Efemp1 Efna5
Eln Emilin1 Nbl1 Etv1 Evc Eya1 F13a1 Fads1 Fap Fcna Fcrl2 Fgf14 Fgf2 Fmo2 Foxc1 Fzd2 Fzd6 Gas1 Gas6 Gask1b Gdpd2 Gnao1 Gpr153 H1f0 Ibsp
Ids Igsf3 Inmt Islr Itga10 Itgb5 Itgbl1 Itm2a Jup Kif26b Klhl4 Lepr LHFP Lix1l Loxl1 Loxl3 Lrp4 Lrp5 Lrrc15 Lrrc17 Ltbp3 Maged1 Magee1 Mamstr Mapk8ip1
Mdfi Mef2c Metap1d Mgp Mindy4 Mlph Mme Mmp2 Mmp9 Mpzl1 Mtss2 Mtus1 Mxd4 Mxra7 Mxra8 Mylk Naalad2 Ncam1 Nfia Nfib Nfix Nid2 Nkd2 Nlgn3 Npl
Nrn1 Nxpe5 Ogn Olfml2b Id3 Osr2 P3h2 P4ha3 Paqr7 Pccb Pcdh18 Pcdh9 Pcdhb16 Pcdhb17 Pcdhb22 Pdgfc Pdgfrb Per3 Pik3r3 Plekhg5 Plscr4 Prkacb Prnp Prrx2 Ptn
Ptprg Pmp22 Rasl11b Rcn3 Reck Rerg Rgs18 Rnf182 Robo2 S100b Sall2 Scamp5 Scara3 Scrn1 Sema5a Sema6a Serinc5 Serpinb8 Sertad4 Sesn1 Shank3 Skida1 Slc22a17 Slc29a1 Slc2a13
Slc5a3 Slc9a9 Slco2b1 Slitrk5 Smim1 Snai1 Snn Snrk Sparcl1 Spon2 Spry1 Ssbp2 Ssbp3 Sspn Stab1 Stard8 Sulf2 Sult5a1 Synpo2 Tbc1d16 Tbx2 Tcf4 Tcf7l1 Tcp11l2 Tef
Tenm3 Tfap2b Tfdp2 Tgfb3 Thbs3 Thra Timp2 Tle1 Tle2 Tmem119 Tmem176b Tmem204 Tmem44 Tnfrsf21 Tom1l2 Trib2 Trpa1 Ttc28 Unc5b Wdr6 Wls Zbtb20 Zfp362 Zfta Zfyve21

Study: GSE134412
